Organism: Homo sapiens
Source: Enrichr library LINCS L1000 Chem Pert
Set type: genes differentially expressed after treatment with a drug or compound
Resource: https://clue.io/

Up-regulated or higher (72):
- AKT1 (AKT serine/threonine kinase 1)
- ANAPC5 (anaphase promoting complex subunit 5)
- AP3S2 (adaptor related protein complex 3 subunit sigma 2)
- APOC1 (apolipoprotein C1)
- ATP2B2 (ATPase plasma membrane Ca2+ transporting 2)
- BLTP1 (bridge-like lipid transfer protein family member 1)
- C6orf62 (chromosome 6 open reading frame 62)
- CASP1 (caspase 1)
- CCND2 (cyclin D2)
- CDKN2D (cyclin dependent kinase inhibitor 2D)
- CDO1 (cysteine dioxygenase type 1)
- CRTC3 (CREB regulated transcription coactivator 3)
- CRY2 (cryptochrome circadian regulator 2)
- CUL5 (cullin 5)
- DAG1 (dystroglycan 1)
- DCAF11 (DDB1 and CUL4 associated factor 11)
- DICER1 (dicer 1, ribonuclease III)
- DPT (dermatopontin)
- EDA2R (ectodysplasin A2 receptor)
- EDNRA (endothelin receptor type A)
- FBXO24 (F-box protein 24)
- FUBP1 (far upstream element binding protein 1)
- GNB1L (G protein subunit beta 1 like)
- GZMH (granzyme H)
- H2AC11 (H2A clustered histone 11)
- IGHM (immunoglobulin heavy constant mu)
- IL16 (interleukin 16)
- IL17RC (interleukin 17 receptor C)
- ITSN1 (intersectin 1)
- KCNJ12 (potassium inwardly rectifying channel subfamily J member 12)
- LOC145678
- LOC220594
- LOX (lysyl oxidase)
- MAB21L1 (mab-21 like 1)
- MAP2K2 (mitogen-activated protein kinase kinase 2)
- MARK1 (microtubule affinity regulating kinase 1)
- MEIS3P1 (Meis homeobox 3 pseudogene 1)
- MSH6 (mutS homolog 6)
- MT1G (metallothionein 1G)
- MTMR2 (myotubularin related protein 2)
- NBR1 (NBR1 autophagy cargo receptor)
- NCK2 (NCK adaptor protein 2)
- NCR3 (natural cytotoxicity triggering receptor 3)
- NPEPL1 (aminopeptidase like 1)
- NR0B1 (nuclear receptor subfamily 0 group B member 1)
- NR0B2 (nuclear receptor subfamily 0 group B member 2)
- NTRK2 (neurotrophic receptor tyrosine kinase 2)
- OAS1 (2'-5'-oligoadenylate synthetase 1)
- PKLR (pyruvate kinase L/R)
- PMM2 (phosphomannomutase 2)
- PPP1R17 (protein phosphatase 1 regulatory subunit 17)
- PPP2R5D (protein phosphatase 2 regulatory subunit B'delta)
- PRG4 (proteoglycan 4)
- RBPJ (recombination signal binding protein for immunoglobulin kappa J region)
- REEP4 (receptor accessory protein 4)
- RPA1 (replication protein A1)
- RPAIN (RPA interacting protein)
- RREB1 (ras responsive element binding protein 1)
- SASH3 (SAM and SH3 domain containing 3)
- SIGLEC7 (sialic acid binding Ig like lectin 7)
- SMC1A (structural maintenance of chromosomes 1A)
- TAF1A (TATA-box binding protein associated factor, RNA polymerase I subunit A)
- TSEN2 (tRNA splicing endonuclease subunit 2)
- WNT7A (Wnt family member 7A)
- WSB2 (WD repeat and SOCS box containing 2)
- ZKSCAN4 (zinc finger with KRAB and SCAN domains 4)
- ZNF783 (zinc finger protein 783)
- ZNF787 (zinc finger protein 787)
- ZNF79 (zinc finger protein 79)
- ZNHIT2 (zinc finger HIT-type containing 2)
- ZNHIT3 (zinc finger HIT-type containing 3)
- ZNHIT6 (zinc finger HIT-type containing 6)

Down-regulated or lower (51):
- CDC42EP4 (CDC42 effector protein 4)
- THAP11 (THAP domain containing 11)
- EIF5A (eukaryotic translation initiation factor 5A)
- COL19A1 (collagen type XIX alpha 1 chain)
- CLEC7A (C-type lectin domain containing 7A)
- SATB1 (SATB homeobox 1)
- EFCAB14 (EF-hand calcium binding domain 14)
- COPZ2 (coat protein complex I subunit zeta 2)
- ATP6V0A2 (ATPase H+ transporting V0 subunit a2)
- CEP135 (centrosomal protein 135)
- NTRK2 (neurotrophic receptor tyrosine kinase 2)
- SKIC2 (SKI2 subunit of superkiller complex)
- CEACAM3 (CEA cell adhesion molecule 3)
- BGN (biglycan)
- LINC01565 (long independently transcribed non-coding RNA 1565)
- LAMA3 (laminin subunit alpha 3)
- STK38 (serine/threonine kinase 38)
- AP1M2 (adaptor related protein complex 1 subunit mu 2)
- BCLAF1 (BCL2 associated transcription factor 1)
- LHX1 (LIM homeobox 1)
- ICAM3 (intercellular adhesion molecule 3)
- ATP2B4 (ATPase plasma membrane Ca2+ transporting 4)
- COL4A3 (collagen type IV alpha 3 chain)
- HLA-DMA (major histocompatibility complex, class II, DM alpha)
- B4GALT7 (beta-1,4-galactosyltransferase 7)
- ATP6V0C (ATPase H+ transporting V0 subunit c)
- ZNF10 (zinc finger protein 10)
- AKR1C1 (aldo-keto reductase family 1 member C1)
- CCL5 (C-C motif chemokine ligand 5)
- CCDC25 (coiled-coil domain containing 25)
- CLCNKB (chloride voltage-gated channel Kb)
- AQP7 (aquaporin 7)
- ADCY2 (adenylate cyclase 2)
- NPR1 (natriuretic peptide receptor 1)
- APBB2 (amyloid beta precursor protein binding family B member 2)
- ARMC9 (armadillo repeat containing 9)
- CD55 (CD55 molecule (Cromer blood group))
- CHP2 (calcineurin like EF-hand protein 2)
- ATP2A2 (ATPase sarcoplasmic/endoplasmic reticulum Ca2+ transporting 2)
- CACNG4 (calcium voltage-gated channel auxiliary subunit gamma 4)
- BEND5 (BEN domain containing 5)
- GLP2R (glucagon like peptide 2 receptor)
- HSPG2 (heparan sulfate proteoglycan 2)
- ARMH3 (armadillo like helical domain containing 3)
- CCND3 (cyclin D3)
- TP53BP2 (tumor protein p53 binding protein 2)
- NRG1 (neuregulin 1)
- COMT (catechol-O-methyltransferase)
- CACNG5 (calcium voltage-gated channel auxiliary subunit gamma 5)
- APOA1 (apolipoprotein A1)
- DNAJB4 (DnaJ heat shock protein family (Hsp40) member B4)

Gene list: CPC014 ASC 24H-BRD-K35483542-10.0
